Gene set: GSE126463_0_v_3_pomalidomide_human
Species: Homo sapiens
Database: Harmonizome dataset RummaGEO Drug Perturbation Signatures
Description: control kd disease multiple myeloma /variation knockdown non treated mm.1s human cell line peripheral blood vs aiolos kd disease multiple myeloma /variation knockdown non treated mm.1s human cell line peripheral blood (RummaGEO, )
Study: GSE126463
Link: https://rummageo.com/term-search?q=GSE126463
Set type: drug perturbation
Association: gene-drug perturbation associations by differential expression of gene following drug perturbation
Measurement: gene expression by RNA-seq

Increased expression (537):
PM20D1, AGO4, RREB1, MGAT5, DCAF8, TRIB2, KLF3, PARM1, NFKBIA, SESN1, MZF1, TNFSF10, LY86, KRT15, ZNF496, RETNLB, FAM43A, CERS2, WASHC2A, BCL2L1, SLC17A5, MAPT, TLE1, CCDC74B, ST3GAL1,
AGAP1, CHST15, SELENOP, SPAG9, FOXO3, TNFRSF10D, SUMF1, TLR6, MYCL, ABHD2, LY96, NOTCH2, KIF6, CREBRF, RFFL, PNKD, E2F5, KLHL4, ZNF284, NUAK2, SLC25A38, TCAF2, PPM1H, RPS6, CHMP7,
PDE1B, PROX1, CEACAM1, ZNF224, MMP12, MEX3C, MTCL1, ABLIM1, FCHO2, BTG2, PNPLA7, CASTOR2, NDNF, CTNNB1, TUBA1A, ZNF521, SHROOM3, MEAK7, RUNX1, RNF103-CHMP3, MTMR3, COMMD6, PARP14, FBXO33, NUAK1,
RPS27, RBPMS, PBX1, ZNF740, EDA, HAVCR2, IL24, TMPRSS2, EIF4EBP2, PTPRM, EFL1, EPSTI1, FOXP2, JARID2, M6PR, GALNT15, CD9, FRMD3, MEGF9, EZH1, TMEM59, RBM5, PRG2, TRPV3, TM7SF3,
RGPD1, SLC38A7, CAMSAP1, ZNFX1, TPPP, QPCT, WASF2, RPS12, UBE4B, CCDC127, NEK6, IRF9, ANKRD46, FXR1, SULF1, GADD45A, NTAN1, YJEFN3, CXCR4, RND3, ZMYM1, TRANK1, MTURN, NCKAP1, ORAI3,
MAGEC3, NPHP3, SGPL1, UBE3C, SEC31B, TNNC2, BRD2, CHPT1, GSDME, TAB2, PON2, ABTB1, SSBP2, UGCG, SPRING1, ENDOD1, BTG1, CCDC50, ADA2, ZBTB10, MAPK6, AMIGO2, ARHGAP6, FOXI1, PITPNA,
HGSNAT, IGF1R, PCBP2, IP6K1, NUB1, LITAF, HECA, FAM222B, REPS1, FYCO1, KLHL36, BCL11A, KMT5B, RTN4, CAPRIN2, CECR2, RPL7, LGI2, SH3RF3, STARD9, WIPI2, SYT2, TMEM132E, NXF1, STAT2,
TAS1R3, SATB1, P2RX7, HIVEP3, ELF2, RASSF4, APOL1, ISCU, DTX3L, FNTA, ST3GAL5, SLC39A10, LAMC1, MINDY1, RESF1, SERINC3, SNCAIP, SLC7A8, CDH2, CMBL, TPM4, LGMN, CHRNA1, GSTA4, LRRFIP1,
ACD, SPRED1, SYNGAP1, ADTRP, DNAJB6, HSD17B11, LRIG1, STMP1, CARNS1, EIF4B, ZSWIM7, CHD7, SLC9D1, FBXO10, DEPP1, NLRP4, ERO1B, WNK2, NFKBIZ, LILRA2, DAPP1, COLEC11, SGK1, GOLGA8A, RAPGEF1,
ATP6V1B2, LRRN2, INPP4B, SH3BP5, CILK1, MOAP1, PNISR, GTF2IRD2B, ARHGAP22, PLA2G15, MYLIP, RASSF6, TNFRSF10B, TLR4, NLN, SPMIP1, EPC2, GNPTAB, VAMP3, FRMD1, WHRN, AVIL, SNN, LRRC57, DDAH1,
CELF2, N4BP2L1, NR2F2, ZRANB1, BACH2, BCL2L11, TSPYL1, PPM1D, NDRG1, SMARCD1, NFIX, AMPD3, NLGN3, LPIN2, MAML2, SCNN1G, ENPP5, APPL2, NEK9, SNX18, RAB20, MERTK, SMAD4, CX3CR1, ZNF862,
CD200R1, IQCN, IFIT3, STS, CASK, KDM1B, FCMR, SOX2, RAB12, PDCD4, PLK2, PYGM, CDC42BPA, AMPH, NEK7, UBXN8, CSGALNACT1, RAB29, TMBIM1, MARCHF6, ZMAT3, TSGA10, PARP12, TNRC6A, NECAP2,
MAML3, ERCC6, MAN2A1, HSPBAP1, DCTN4, SLC2A3, DLGAP4, RHEX, FGFR2, NPEPPS, NLRP1, MPZL3, IFI16, SYPL1, PIGG, HBP1, DDX60L, SLC7A6, CCDC88C, MAP4K4, ENTREP1, FAM117A, PCDHA4, BTBD3, STX6,
RNF19A, WDR19, FOXS1, WDR26, GSDMB, PPP1R16B, RHOBTB3, YPEL2, SERTAD2, BKGD, PHLDA1, SLC7A7, GPR107, HERPUD2, LMBR1L, PLAC8, IL6R, LAPTM4A, CNNM3, SLC9A9, HDAC4, ANK3, KLHL29, PARP6, CCNL2,
RPS27L, DIPK2A, LEPROT, ACBD5, RAB11FIP1, CTSF, CARD6, CSRNP2, SLC43A2, OTUD1, ERMAP, IFNAR1, CBFA2T2, GLUL, USP46, TNFAIP3, TRAF5, IL16, TPRG1L, SLC15A4, ST8SIA4, CCNG2, OGA, ODF2L, RNF145,
RPL36A, WASHC2C, SLC12A2, CDON, RRAGC, RASGEF1B, PYROXD2, BCL2L13, BRD1, PLEKHA3, TGFBR2, GNAI1, ZNF235, MICAL2, PVR, ETS1, PTPRG, DYRK2, TPCN1, LPIN1, SEMA4D, CDKN1B, LONP1, AGPAT3, ZER1,
SPTLC3, TMEM255A, FAM8A1, ASAH1, TMEM192, ZBTB18, CR2, RERE, ZNF532, ZDHHC11B, SP8, DCAF6, GBP4, MCFD2, IER5, KDM3B, RTL5, PRNP, EPC1, PIGR, SCN9A, MAMDC2, WBP1L, PIP4K2B, ZMYND15,
RETREG3, PCED1B, PBX2, GRHL3, CPEB3, KDM6B, HS3ST1, PLXND1, FCHSD1, IRS2, PCDH1, PPP1R11, PNRC2, CDC42BPB, FGD4, CAPN3, CRYBB1, ITSN1, CREBL2, MORF4L1, TGFBR1, CD86, ARHGAP17, TMEM63B, WNT5A,
ITGAL, CREG1, AKAP13, TRIM37, RCSD1, GINM1, PTPRD, MX1, TXLNB, CARMIL1, IL10RB, INAFM2, SLC2A13, CFL2, CCR1, XAF1, SETD1B, TULP4, KDM3A, DRAM1, KLF7, HMOX1, NAV2, BRINP2, SEC14L1,
SIPA1L2, HPCAL4, YTHDC1, GALNT18, IGFBP3, TPT1, MGME1, LTAP1, FOXO4, EN1, FBXL3, MYO7A, NBPF20, FOXJ2, GABARAPL1, MFSD1, LRRC37B, UPF3A, IQSEC1, CALCOCO1, BRD3OS, TGOLN2, KLF5, YPEL3, CD59,
APLP2, BMF, RNF216, ZNF217, NBPF14, SYTL2, STK17A, TOX, PON1, ACP6, FASN, TMEM87A, TMEM127, CSRNP1, PDK4, TMEM43, DYRK1A, ACSL1, RAB3IL1, DDIT4L, MAPRE2, NMI, PELI1, PIK3IP1, BRPF3,
KLF6, C1orf54, JADE2, HSD17B4, KHNYN, MAF, GREB1, LEF1, PTTG1IP, CCL2, MCOLN3, ANKZF1

Decreased expression (921):
AACS AARS1 ABCB10 ABCE1 ACAA2 ACACB ACADM ACSL4 ACSM3 ACTR1A ACTR3 ADAM8 ADAMTS15 ADGRG5 ADM2 AGK AIFM1 AIG1 AIRIM AKIRIN1 AKR1B1 ALDH18A1 ALDH1L2 ALDH5A1 ALDH9A1
ALG8 ALKBH8 ALS2 AMOTL1 AMPD1 ANKFY1 ANKRD37 ANP32B ANP32E ANXA5 APEX2 APOBEC3B APOBEC3C APOL6 AQP3 ARF3 ARFGAP3 ARHGAP42 ARIH2 ARNT2 ARPC2 ARSI ASNS ATAD2 ATF4
ATIC ATP2A2 ATP5F1B ATP5MC3 ATP6V0A1 ATP6V1D ATP8B2 ATXN10 ATXN7L3B AURKA B4GALT1 BARD1 BET1 BHLHA15 BIN1 BIRC5 BMPER BOLA3 BRCA1 BRI3BP BTN2A2 BTN3A2 BUB1B-PAK6 BUB3 BZW2
C1R C4orf46 CACYBP CADPS2 CALU CAP1 CAPN2 CARS1 CASP2 CAV1 CAV2 CCDC110 CCDC32 CCDC69 CCL3 CCL3L1 CCNA2 CCNB1 CCNC CCND1 CCND3 CCNE1 CCNE2 CCNF CCR2
CCSAP CCT5 CCT6A CCT8 CD44 CD58 CDC123 CDC20 CDC25A CDC25B CDC45 CDC6 CDC7 CDCA2 CDCA5 CDCA7 CDCA8 CDIN1 CDK1 CDK2 CDK5RAP2 CDYL CEBPB CEBPG CENPH
CENPW CEP128 CEP152 CEP57 CEP70 CFH CGAS CHAC1 CHAC2 CHAF1A CHAF1B CHCHD2 CHD1L CHEK2 CHPF CHST12 CIAO2A CIAPIN1 CIITA CKAP4 CKAP5 CKS1B CKS2 CLIC4 CLSPN
CNOT12 CNOT9 CNST CNTN1 COA4 COA7 COASY COBLL1 COG2 COPA COPB2 COPG1 COPZ1 CORO1C COX6B1 COX7B CPNE5 CPOX CPSF7 CREB3L2 CRELD2 CRLF3 CRTAP CS CSRP1
CTNNA2 CTPS1 CTSC CUL1 CYB5A CYB5B CYCS CYP26A1 CYP2J2 CYP51A1 DAD1 DARS2 DBF4 DBI DCAF12 DCAF13 DCAF7 DCBLD1 DCLRE1A DDB1 DDR2 DDX18 DDX47 DDX5 DDX56
DENND3 DERL1 DERL2 DHCR24 DHFR DHX33 DIPK1A DKK1 DLAT DMAP1 DNAJB11 DNAJB9 DNAJC25 DNAJC8 DONSON DPEP2 DPF3 DPM1 DPYSL2 DSCC1 DTL DUSP22 DUSP7 DUT DYNLL2
E2F1 E2F2 E2F7 E2F8 EAF1 EARS2 EBNA1BP2 ECHDC1 EDEM3 EEF2K EIF2B3 EIF2S2 EIF2S3 EIF3J EIF3M EIF4A1 EIF4E3 EIF4H ELL2 EPRS1 ERC1 ERH ERLEC1 ERN1 ESCO2
ETF1 EXOSC2 EXOSC8 EYA3 EZH2 FAM111B FAM174A FANCD2 FANCI FAR2 FARSB FBXO16 FBXO4 FBXO48 FBXW7 FDFT1 FDPS FECH FEN1 FHOD1 FICD FIGN FKBP11 FKBP14 FKBP1A
FLNA FRMD6 FSD1L FSIP2 G3BP1 GALM GALNT14 GALNT3 GARS1 GART GCAT GCH1 GCSAM GDNF GFI1 GFM1 GFPT1 GGA2 GHITM GINS2 GINS3 GLCCI1 GLDC GLE1 GLRX2
GLTP GMNN GNAI3 GNG7 GNL2 GNL3 GNPDA1 GOLIM4 GOLT1A GORASP2 GOSR2 GOT2 GPATCH11 GPLD1 GPR160 GPRC5D GPT2 GRB14 GSTO1 GTF2A2 GTF2E1 GTF3A H2AZ1 H2AZ2 HADH
HAT1 HAUS1 HAX1 HBD HBS1L HDLBP HELLS HEMGN HERC5 HERPUD1 HEY2 HID1 HIGD1A HIPK2 HJURP HLCS HLTF HM13 HMGB2 HMGB3 HMGCS1 HMGN1 HMGN2 HNRNPAB HNRNPC
HNRNPK HNRNPLL HNRNPR HNRNPUL2 HOOK1 HOOK2 HPRT1 HPS3 HSD17B7 HSD17B8 HSP90B1 HSPA13 HSPA4L HSPA5 HSPA9 HSPH1 IARS1 IDH3A IDI1 IFNAR2 IGLL5 IL21 IL21R ILF2 IMMT
IMPA2 INAVA INHBE INSIG1 IPO5 IRF4 ISG20L2 ITGA3 IVD IVNS1ABP JCHAIN KARS1 KBTBD8 KCNS3 KCTD10 KDELR2 KIAA0040 KIF15 KIF20A KIF20B KIF21B KIF2A KIF2C KLHDC10 KNL1
KNSTRN KPNA2 LAMP5 LARS1 LAX1 LDHA LDHB LDLR LEFTY2 LGALS1 LMNB1 LPCAT4 LPL LPXN LRATD2 LRP12 LRP8 LRR1 LRRC59 LSM2 LSM5 MACC1 MAD2L1 MAGEF1 MAGOHB
MAGT1 MAL2 MANF MAP2K1 MAP4 MAP7D3 MAPK14 MAPKAPK2 MAPRE1 MARCKSL1 MARS1 MAT2A MBOAT2 MCC MCCC2 MCM10 MCM3 MCM4 MCM5 MCM6 MCM7 MCM8 MCMBP MCUB MCUR1
MDH1 MDP1 MED12 MEF2C MEI1 MELTF METTL16 MFSD2A MGST1 MGST3 MICAL1 MKI67 MLH1 MLLT3 MOGAT2 MPC1 MPC2 MRPL1 MRPL15 MRPL17 MRPL21 MRPL39 MRPL55 MRPS18B MRPS23
MRPS30 MRPS33 MRTO4 MSH2 MSH6 MSN MTBP MTDH MTHFD1 MTHFD1L MTHFD2 MTMR1 MTO1 MTREX MTRR MUSK MYB MYCBP NALCN NAMPT NANS NARS1 NASP NAT10 NAV1
NCAPD3 NCAPG NCAPG2 NCAPH NCEH1 NCOA7 NDC80 NDUFA12 NDUFAB1 NDUFAF4 NDUFB4 NDUFB6 NDUFS1 NDUFS2 NEBL NEDD9 NEK2 NEU3 NFXL1 NIBAN1 NIP7 NIPAL3 NKIRAS1 NLRP11 NLRP7
NNT NOC3L NOL11 NOLC1 NOMO2 NONO NOP58 NPM3 NPNT NTRK3 NUDCD3 NUGGC NUP155 NUP35 NUP50 NUP98 NUS1 OCM OGFOD1 ORC6 OSBP OSBPL1A OSBPL6 OSTC OTX2
OXCT1 P2RY10 P4HA1 PA2G4 PAGR1 PAICS PALM2AKAP2 PAPSS1 PARP1 PARP2 PARPBP PBK PCDHB11 PCNA PDE12 PDE6D PDHB PDIA3 PDIA4 PDIA6 PDLIM3 PDP2 PEA15 PECAM1 PECR
PGK1 PGRMC2 PHAX PHGDH PHKA1 PIM2 PIP5K1B PKM PKN1 PKP2 PLA2G4A PLAAT2 PLCXD1 PLEK PLIN4 PLK1 PLRG1 PLXDC2 PM20D2 POLA1 POLA2 POLD3 POLE3 POLR1A POLR1F
POLR2B POLR3K POU2AF1 PPARGC1A PPIB PPP1R8 PPY PRDM1 PRDX1 PREB PRIM2 PRKAR2B PRKCA PRPF38B PRPS1L1 PRPS2 PRRC1 PRXL2A PSAT1 PSMA2 PSMA5 PSMC2 PSMC3IP PSMC4 PSMC6
PSMD14 PSME2 PSME3 PSPH PTGS1 PTMA PTPN1 PTPN3 PUS7 PXDN RAB1A RAB27A RAB30 RAB3GAP1 RAB3IP RACGAP1 RAD18 RAD51 RAD51AP1 RADX RAN RASGRP3 RBBP4 RBL1 RCC2
RDH11 RDH14 RDX RELN REXO5 RFC2 RFC4 RFC5 RFT1 RFWD3 RFX5 RGS16 RGS2 RGS3 RHBDD1 RINT1 RIOK3 RIOX2 RNASEH1 RNF125 RNF24 RPL36AL RPL7L1 RPN1 RPN2
RPP40 RRM1 RRM2 RSL24D1 RTF1 RTTN RUNX2 RUVBL1 SAE1 SAMD9L SART3 SCD SCPEP1 SDF2L1 SDHB SEC11C SEC14L3 SEC23B SEC24A SEC24D SEC61A1 SEC61B SEC61G SEC63 SEL1L
SEL1L3 SELENOK SELENOT SEPTIN11 SERBP1 SERP1 SERPINE2 SESN2 SF3A3 SF3B2 SFXN2 SH3BGRL2 SH3D19 SH3RF1 SHCBP1 SHMT2 SHROOM4 SKA1 SKIC8 SLAIN1 SLAMF7 SLBP SLC10A6 SLC16A1 SLC19A1
SLC1A5 SLC25A15 SLC25A17 SLC25A20 SLC25A21 SLC25A37 SLC25A4 SLC25A42 SLC25A44 SLC30A5 SLC31A1 SLC33A1 SLC35B4 SLC35F2 SLC38A1 SLC39A14 SLC39A8 SLC44A1 SLC7A1 SLC7A11 SLC7A5 SLFN11 SLTM SMARCA2 SMC1A
SMOC1 SND1 SNRPA1 SNRPD2 SNRPF SNRPG SNX5 SOAT1 SOAT2 SPACA3 SPAG5 SPATS2 SPC25 SPCS1 SPCS2 SPCS3 SPIN4 SPTAN1 SPTB SPTBN1 SPTSSA SRGN SRP54 SRP68 SRP72
SRPK2 SRPRA SRPRB SRSF1 SRSF3 SRSF7 SSBP1 SSR1 SSR2 SSR3 SSRP1 ST6GAL1 ST8SIA2 STAC STIL STK38L STK39 STK4 STMN1 STT3A STT3B SUB1 SUCLG1 SV2C SVIP
SYNCRIP SYT1 SYT15 TAC4 TACC1 TACR1 TAF1A TARS1 TASL TCEA1 TCF19 TEC TENT5C TERT TEX2 TFG THAP5 THEM4 THOC5 TICRR TIFA TIMCC TIMM17A TIMM21 TIMM8A
TIPIN TM9SF3 TMCC3 TMED10 TMED2 TMEM106C TMEM135 TMEM144 TMEM214 TMEM258 TMEM39A TMEM97 TMEM98 TMEM9B TMPO TMPRSS3 TMSB15B TNFRSF17 TNPO3 TOMM70 TOX4 TP53INP2 TPI1 TPX2 TRA2B
TREML2 TRIM35 TRMT6 TSC22D3 TSEN15 TSPAN33 TSPAN5 TSPAN7 TTI1 TTLL7 TUBB TUBE1 TUBGCP3 TXNDC11 TXNDC5 TYMS UAP1 UBA5 UBE2C UBE2G1 UBE2H UBE2L3 UBE2N UBE2T UBL4A
UBR7 UCHL5 UFD1 UFSP2 UHRF1 UNG UPF3B UQCRC2 UQCRH USO1 USP37 UTP23 VAPA VDAC1 VIM VOPP1 VRK1 VSIG2 WARS1 WBP11 WDFY2 WDR3 WDR76 WDR89 WIPF1
XBP1 XPO7 XPOT XRCC2 XRCC5 XRCC6 XYLT1 YARS1 YME1L1 YWHAG YWHAH YY2 ZDHHC23 ZDHHC5 ZFAND1 ZMAT2 ZNF215 ZNF260 ZNF275 ZNF432 ZWINT
